ARL5A
Homo sapiens, CM4AI KOLF21J CRISPRi Gene Perturbation Atlas, Harmonizome

Up-regulated genes (217):
PRH2 GLP2R SLC17A3 CXCR4 GSC ABRA TP53 IHO1 PDCD1 C22orf42 ABCC3 SERPINB1 ANO3 ARSH TBC1D3B OR52N2 TMIGD2 PHACTR3 LIME1 PLA2G2C GYS2 CNTN6 SORCS2 WARS2 BTBD10
IRX2 UBLCP1 ACP6 EMP1 GATA2 GPRC6A ROM1 SERPINB8 SHC3 TNFRSF6B SOFU1 CIMAP1D NGB LOC112694756 EIF4E1B PLA1A MISP TPRA1 FKBP5 FMO2 MYOZ1 GOLGA8R TMPRSS12 TMEM212 FAM181B
TP73 EFEMP2 LPAR5 HHEX KCNJ11 CSRNP2 SHISA3 GJA9 EXOC3L4 LCT TAS2R50 GJA10 IPO8 CYP21A2 RTL5 FKTN PLIN1 GFI1B ACTL10 HRG RAB6D EPCIP RAET1E EREG COL19A1
EFEMP1 BMPR1A ITGB3 ADRB2 ACAN FCMR SAG RRAD GTSF1 ZNF596 GYPE KCTD7 IBA57 PNMA8B DMP1 CACNA2D4 BGN SHROOM1 IGF2R FPR1 SPMIP10 IRAG2 MYH15 HNF1A CDSN
ST6GALNAC2 MAG GOLM1 KRT222 HES3 LOC112267897 LORICRIN SLC8A2 APLNR GFY CCDC152 RASD1 TMEM225B IL4I1 RGS7BP HSD3B7 CALML5 RSPH4A ZACN OR56A3 GPR83 UPK3B ARX FRMPD1 TCHH
ZNF774 SLC6A17 GPR22 DIRAS2 ACKR1 FAM163A NKTR GDF10 GNAI2 SYCE3 LUZP1 FAM90A11 HK3 RAB8A TRAF3IP3 PPFIBP1 ARID1A LTB4R2 SLC51B CYP3A4 OR56A4 FNDC9 C6 SPATA20 GABRD
CAPN9 FOXN4 TACR2 CEACAM21 ARMH2 MEIS1 C10orf105 ASF1B POU3F1 SUN3 ZHX2 FOXJ1 ANKRD63 DLK1 RNF183 FCRLB RASGRP4 C4BPA AIPL1 ATOH8 ABHD12 SAA4 OLIG1 FKBP1B ANXA10
EMILIN1 P2RY6 LAMB4 NNMT PXT1 UNC45B SIGLEC9 METTL1 HSD11B1 ICAM4 PCNT PALLD ANXA2R FAM237B PAX5 VSX1 GATA1 MUC6 MOBP DQX1 VSIG8 SPATA25 ST18 SPACA5 AWAT1
SCARA3 THBD PLVAP AKR1C2 PCDHGA11 OVOL3 GDPD3 FMO3 AKR7A3 TWIST1 LOC124905976 BRDT SIX3 STAB1 CEACAM16 OR52I2 UCP2
